Compound: selegiline
Species: Homo sapiens
Database: DSigDB
Evidence: expression signature from Connectivity Map microarrays

Down in HL60 cells (10):
LINC00273 EIF5A CASP2 DHX9 ZNF124 ZC3H11A EML4 LOC441155 MIR612 NEAT1

Down in MCF7 cells (1):
- AP1S1 (adaptor related protein complex 1 subunit sigma 1)

Up in MCF7 cells (12):
- IFI27 (interferon alpha inducible protein 27)
- IFI6 (interferon alpha inducible protein 6)
- CFDP1 (chromatin remodeling protein CFDP1)
- TRMT2B (tRNA methyltransferase 2B)
- OAS1 (2'-5'-oligoadenylate synthetase 1)
- NPIPB4 (nuclear pore complex interacting protein family member B4)
- LOC613037
- NPIPB11 (nuclear pore complex interacting protein family member B11)
- NPIPB3 (nuclear pore complex interacting protein family member B3)
- IFITM1 (interferon induced transmembrane protein 1)
- IFIT1 (interferon induced protein with tetratricopeptide repeats 1)
- NPIPB5 (nuclear pore complex interacting protein family member B5)

Down in PC3 cells (4):
- SLC11A1 (solute carrier family 11 member 1)
- PRB1 (proline rich protein BstNI subfamily 1)
- LILRB2 (leukocyte immunoglobulin like receptor B2)
- BTF3P11 (basic transcription factor 3 pseudogene 11)
